# CPC020 A549 6H-BRD-K60895275-10.0

Organism: Homo sapiens
Source: Enrichr library LINCS L1000 Chem Pert
Set type: genes differentially expressed after treatment with a drug or compound
Resource: https://clue.io/

Up-regulated or higher (97):
TCP10L3, BBIP1, CUL9, EN1, PDE6G, ARID3B, IGF1R, CPOX, CDK1, APOOL, APAF1, UBR7, ETV2, CDC14A, RASGRF1, KCTD12, ASMTL, NCR3, IL22RA1, PTK2B, RENBP, CASC3, AOX1, CPNE6, ZNF93,
ZRSR2, WASHC3, ARHGEF16, LMO4, IGFALS, TERF2IP, AURKA, SLC25A4, AFF1, EP300, COQ8A, PRPF4, ENTREP3, NVL, ZNF839, ATG3, ASAP2, CD44, SPEN, SNHG20, ZZEF1, AGR2, CLN3, HNF4A, BCAR3,
CACNB1, ZP2, MAP2K2, AIMP1, CD81, NBR1, ZSCAN12, C5, SPAG1, ATAD2, MTMR7, ERG28, NRXN2, HSPA1L, ZC3H7B, ZNHIT1, ARID4B, MT1G, XK, ASCL3, ARHGAP33, EDA, PKP3, BFSP1, RTN3,
RBKS, DBH, ACLY, GRIK1, MEIS3P1, ATP2B1, ARHGAP35, ZNF84, ZSCAN16, DNM1L, ZPBP, DNAJC6, IFNGR1, ANKRD12, HAVCR1, ETF1, ANK2, ATXN10, ZNRF4, APLNR, SIRT3, PTGDR

Down-regulated or lower (66):
AKR1C3, APBB2, ARHGAP35, ATG4A, ATP6V0C, ATP6V1F, ATRX, B3GALT1, BBX, BIN1, BRF2, BTBD7, C11orf71, C2orf72, CACTIN, CAPN10, CCDC40, CCDC59, CCL5, CCR3, CD58, CDC42, CEP85, CNR1, COL6A1,
DHDDS, DHRS9, DTNB, EGFR, EHD1, EHMT1, EPS8, EYA2, FDFT1, GM2A, HADH, IKBKE, ITGB3, ITGB4, KLK10, LAX1, MEAK7, MICALL1, NALF2, NCKAP1, NPBWR2, NR2F6, NTRK2, NUS1P3, OXCT1,
PARP2, PGCKA1, PGRMC1, PRCP, PTPRA, RAC2, RECK, SEC61A2, SLC25A16, STAT1, TEDC2, VAV3, XBP1, ZNF287, ZNF79, ZNF862
